Screen: Increased/decreased drug resistance in hTERT-RPE1, CD437 200.0 nM
Species: Homo sapiens
Database: BioGRID ORCS
Description: KO of genes with a negative Z-score confers sensitivity to drug KO of genes with a positive Z-score confers resistance to drug
Cells: hTERT-RPE1 (Retinal Pigment Epithelium Cell Line)
Setup: Drug Exposure, 18 Days, CD437 200.0 nM
Phenotype: response to chemicals
Library: Toronto Knockout version 3 (TKOv3) (CRISPRn, knockout, Cas9)
Format: Pool, positive and negative selection
Genes scored: 17380
Analysis: DrugZ
Hit criterion: Score.1 (Z-score) < -3.0 OR Score.1 (Z-score) > 6.0
Study: Olivieri M (2020), PMID 32649862

Hits (117):
- BTAF1 (B-TFIID TATA-box binding protein associated factor 1): Z-score -13.6
- CAND1 (cullin associated and neddylation dissociated 1): Z-score -10.6
- HUS1 (HUS1 checkpoint clamp component): Z-score -9.82
- UBA3 (ubiquitin like modifier activating enzyme 3): Z-score -9.74
- ANAPC15 (anaphase promoting complex subunit 15): Z-score -9.67
- CCNC (cyclin C): Z-score -9.52
- RAD1 (RAD1 checkpoint DNA exonuclease): Z-score -9.51
- FKBPL (FKBP prolyl isomerase like): Z-score -9.25
- ANKRD49 (ankyrin repeat domain 49): Z-score -8.99
- UBE2M (ubiquitin conjugating enzyme E2 M): Z-score -8.61
- RAD9A (RAD9 checkpoint clamp component A): Z-score -8.37
- CNOT2 (CCR4-NOT transcription complex subunit 2): Z-score -7
- CTDSPL2 (CTD small phosphatase like 2): Z-score -6.7
- DDX42 (DEAD-box helicase 42): Z-score -6.42
- CCS (copper chaperone for superoxide dismutase): Z-score -6.38
- CFAP20 (cilia and flagella associated protein 20): Z-score -6.21
- PKMYT1 (protein kinase, membrane associated tyrosine/threonine 1): Z-score -6.21
- TXNDC17 (thioredoxin domain containing 17): Z-score -6.2
- UBOX5 (U-box domain containing 5): Z-score -6.11
- DDX11 (DEAD/H-box helicase 11): Z-score -5.77
- SPOP (speckle type BTB/POZ protein): Z-score -5.72
- CLASRP (CLK4 associating serine/arginine rich protein): Z-score -5.64
- RTEL1 (regulator of telomere elongation helicase 1): Z-score -5.51
- PUM1 (pumilio RNA binding family member 1): Z-score -5.49
- USP7 (ubiquitin specific peptidase 7): Z-score -5.46
- RAD17 (RAD17 checkpoint clamp loader component): Z-score -5.43
- TRIM37 (tripartite motif containing 37): Z-score -5.37
- GLMN (glomulin): Z-score -4.98
- DRAP1 (DR1 associated protein 1): Z-score -4.85
- ARMC5 (armadillo repeat containing 5): Z-score -4.79
- HEMK2 (HemK methyltransferase 2, ETF1 glutamine and histone H4 lysine): Z-score -4.79
- CRYBA2 (crystallin beta A2): Z-score -4.75
- KEAP1 (kelch like ECH associated protein 1): Z-score -4.7
- EIPR1 (EARP complex and GARP complex interacting protein 1): Z-score -4.68
- HSP90AB1 (heat shock protein 90 alpha family class B member 1): Z-score -4.6
- NAE1 (NEDD8 activating enzyme E1 subunit 1): Z-score -4.6
- POLA2 (DNA polymerase alpha 2, accessory subunit): Z-score -4.59
- STIP1 (stress induced phosphoprotein 1): Z-score -4.54
- CYB5R4 (cytochrome b5 reductase 4): Z-score -4.5
- RAMP1 (receptor activity modifying protein 1): Z-score -4.41
- CHTF8 (chromosome transmission fidelity factor 8): Z-score -4.39
- DSCC1 (DNA replication and sister chromatid cohesion 1): Z-score -4.38
- RPA1 (replication protein A1): Z-score -4.23
- ACTR1A (actin related protein 1A): Z-score -4.14
- AIP (AHR interacting HSP90 co-chaperone): Z-score -4.13
- HSPA4 (heat shock protein family A (Hsp70) member 4): Z-score -4.13
- LMNB1 (lamin B1): Z-score -4.1
- CBFB (core-binding factor subunit beta): Z-score -4
- ARIH1 (ariadne RBR E3 ubiquitin protein ligase 1): Z-score -3.99
- PITPNM1 (phosphatidylinositol transfer protein membrane associated 1): Z-score -3.97
- NAA35 (N-alpha-acetyltransferase 35, NatC auxiliary subunit): Z-score -3.96
- HAUS3 (HAUS augmin like complex subunit 3): Z-score -3.95
- UBE2H (ubiquitin conjugating enzyme E2 H): Z-score -3.94
- ATRIP (ATR interacting protein): Z-score -3.88
- TEN1 (TEN1 subunit of CST complex): Z-score -3.83
- PTEN (phosphatase and tensin homolog): Z-score -3.83
- SNRNP40 (small nuclear ribonucleoprotein U5 subunit 40): Z-score -3.81
- SKA2 (spindle and kinetochore associated complex subunit 2): Z-score -3.8
- ATR (ATR checkpoint kinase): Z-score -3.78
- B4GALT7 (beta-1,4-galactosyltransferase 7): Z-score -3.77
- CREB1 (cAMP responsive element binding protein 1): Z-score -3.77
- SPAG9 (sperm associated antigen 9): Z-score -3.77
- BOD1L1 (biorientation of chromosomes in cell division 1 like 1): Z-score -3.73
- CUL3 (cullin 3): Z-score -3.71
- ROCK2 (Rho associated coiled-coil containing protein kinase 2): Z-score -3.7
- UBE2L3 (ubiquitin conjugating enzyme E2 L3): Z-score -3.68
- PDCD10 (programmed cell death 10): Z-score -3.67
- DCP2 (decapping mRNA 2): Z-score -3.65
- UBE2S (ubiquitin conjugating enzyme E2 S): Z-score -3.65
- DHX35 (DEAH-box helicase 35): Z-score -3.64
- NAA30 (N-alpha-acetyltransferase 30, NatC catalytic subunit): Z-score -3.61
- KDM1A (lysine demethylase 1A): Z-score -3.61
- MAP4K4 (mitogen-activated protein kinase kinase kinase kinase 4): Z-score -3.6
- MTMR12 (myotubularin related protein 12): Z-score -3.56
- YPEL5 (yippee like 5): Z-score -3.53
- TRIP12 (thyroid hormone receptor interactor 12): Z-score -3.52
- PPIE (peptidylprolyl isomerase E): Z-score -3.51
- HUWE1 (HECT, UBA and WWE domain containing E3 ubiquitin protein ligase 1): Z-score -3.5
- TP53 (tumor protein p53): Z-score -3.5
- HNRNPLL (heterogeneous nuclear ribonucleoprotein L like): Z-score -3.48
- PTPA (protein phosphatase 2 phosphatase activator): Z-score -3.44
- PPP1R8 (protein phosphatase 1 regulatory subunit 8): Z-score -3.44
- RNF113A (ring finger protein 113A): Z-score -3.4
- NUB1 (negative regulator of ubiquitin like proteins 1): Z-score -3.4
- PCBP1 (poly(rC) binding protein 1): Z-score -3.39
- KCTD11 (potassium channel tetramerization domain containing 11): Z-score -3.37
- BRD9 (bromodomain containing 9): Z-score -3.36
- TMX1 (thioredoxin related transmembrane protein 1): Z-score -3.34
- BRAP (BRCA1 associated protein): Z-score -3.33
- SLC39A10 (solute carrier family 39 member 10): Z-score -3.32
- CXXC1 (CXXC finger protein 1): Z-score -3.3
- PPP1R3A (protein phosphatase 1 regulatory subunit 3A): Z-score -3.3
- ANKRD17 (ankyrin repeat domain 17): Z-score -3.29
- RPA2 (replication protein A2): Z-score -3.26
- CYP3A43 (cytochrome P450 family 3 subfamily A member 43): Z-score -3.24
- FBXW11 (F-box and WD repeat domain containing 11): Z-score -3.23
- ZCCHC14 (zinc finger CCHC-type containing 14): Z-score -3.23
- SERINC4 (serine incorporator 4): Z-score -3.22
- ENO1 (enolase 1): Z-score -3.2
- LRRK2 (leucine rich repeat kinase 2): Z-score -3.19
- UBE2F (ubiquitin conjugating enzyme E2 F (putative)): Z-score -3.19
- BBC3 (BCL2 binding component 3): Z-score -3.17
- PRIM1 (DNA primase subunit 1): Z-score -3.14
- ETS1 (ETS proto-oncogene 1, transcription factor): Z-score -3.13
- CUL5 (cullin 5): Z-score -3.11
- ATMIN (ATM interactor): Z-score -3.11
- SPTLC1 (serine palmitoyltransferase long chain base subunit 1): Z-score -3.11
- VPS18 (VPS18 core subunit of CORVET and HOPS complexes): Z-score -3.11
- FTL (ferritin light chain): Z-score -3.1
- TRIM33 (tripartite motif containing 33): Z-score -3.08
- UBE3D (ubiquitin protein ligase E3D): Z-score -3.06
- PPP3CA (protein phosphatase 3 catalytic subunit alpha): Z-score -3.06
- OR51J1 (olfactory receptor family 51 subfamily J member 1): Z-score -3.03
- DR1 (down-regulator of transcription 1): Z-score -3.01
- CNGA3 (cyclic nucleotide gated channel subunit alpha 3): Z-score -3.01
- ANAPC13 (anaphase promoting complex subunit 13): Z-score -3.01
- CDIN1 (CDAN1 interacting nuclease 1): Z-score 6.42
